Organism: Homo sapiens
Source: DSigDB
Evidence: expression signature from Connectivity Map microarrays

Up in HL60 cells (1):
HMGCS1

Up in PC3 cells (4):
LMNB1, NPM3, RAD23B, RCC1

Compound: isocarboxazid
